Gene set: BRD-K62810658_-666_A375_6.0_h_10.0_um
Species: Homo sapiens
Database: Harmonizome dataset LINCS L1000 CMAP Signatures of Differentially Expressed Genes for Small Molecules
Set type: small molecule perturbation
Association: gene-small molecule associations by differential expression of gene following small molecule perturbation
Measurement: gene expression by L1000 assay

Increased expression (7):
AMOTL2 CCND2 CDKN1B CFB RNF167 S100A9 TLE1

Decreased expression (19):
CXCL8, IER3, THBD, GAL, STX1A, STC1, F2RL1, IGF2BP3, IL1R1, CCND1, RGS2, 1060P11.3, TIPARP, UGDH, PHLDA1, IGFBP3, VGLL4, CEMIP2, TNFRSF21
